# WDR89

Organism: Homo sapiens
Source: CM4AI KOLF21J CRISPRi Gene Perturbation Atlas, Harmonizome

Up-regulated genes (692):
AAK1, ABCA7, ABCC8, ABLIM2, ABRAXAS2, ACAD8, ACOT11, ACTMAP, ADA2, ADAMTS20, ADAMTS7, ADAP2, ADCK1, ADCK2, ADGRA2, ADGRE2, AGFG2, AHCYL2, AHSP, AK5, AKR1A1, ALDH18A1, ALDH3A2, ALDH7A1, ALG14,
ALG6, ALOX5, AMER1, AMOTL1, AMPD2, ANKAR, ANKRA2, ANKRD13A, ANTXR1, AP1M1, AQP11, ARC, ARHGAP25, ARHGEF16, ARHGEF25, ARHGEF33, ARL1, ARL4D, ARMC1, ARMCX5, ARRDC4, ATG4D, ATG9B, ATMIN, ATP11A,
ATP1B3, ATP2B1, ATP5F1B, ATP6V0A2, ATPAF1, AURKB, AZU1, B3GALNT1, B3GNT3, BAALC, BAG4, BAG6, BBLN, BCL2L12, BECN1, BMPER, BNIP1, BRF2, BRPF1, C11orf65, C14orf39, CACNA2D2, CACNG3, CACNG5, CALCB,
CAMSAP3, CAPZA2, CASP8, CASP8AP2, CASZ1, CATSPER2, CCDC102A, CCDC126, CCDC167, CCDC22, CCDC83, CCNB3, CCND3, CD177, CD46, CD53, CDAN1, CDH20, CDH24, CDH3, CDKN1A, CDV3, CELSR3, CEND1, CENPH,
CEP164, CEP250, CFAP20, CFAP210, CFAP43, CFAP61, CFAP96, CHCHD2, CHD1L, CHD3, CHD9NB, CHLSN, CHMP2A, CHRM3, CHRNE, CIBAR1, CIMIP1, CLIC6, CLK3, CLVS1, CMKLR2, CNOT4, CNTNAP1, COG8, COL11A2,
COL27A1, COX5A, CPED1, CPOX, CPT1B, CR1L, CRB2, CRELD1, CRHR1, CRIPTO, CRYBG2, CSK, CST3, CTNNAL1, CUX1, CWC22, CYP19A1, DCLRE1B, DDOST, DDX49, DEFB105A, DEGS2, DHX34, DIS3L, DISP2,
DLL3, DNAJB1, DNAJB2, DNAJC21, DNAJC3, DNAJC30, DNAJC4, DOCK1, DORIP1, DPEP1, DPF3, DPP7, DPYSL3, DRG1, DXO, ECEL1, EEF1B2, EEF1D, EEIG2, EFCAB13, EGF, EGFR, EIF2B2, EIF4A2, EIF4E,
EIF5, EIF5A2, ELAC1, ELK1, EMC9, EMP1, EPOR, EPRS1, EQTN, ERAP1, ERCC3, ERGIC2, ERICH1, ERICH2, ERV3-1, EVPL, EXOC3, EXOC4, EXOSC10, EYS, FAABTP, FAM110A, FAM114A2, FAM13C, FAM163B,
FAM174B, FAM32A, FAM47E, FANCA, FAT2, FBXL16, FDXR, FEZF1, FHOD1, FMNL1, FMO5, FOXC2, FOXD3, FOXJ2, FOXL2, FOXM1, FOXRED2, FRAT1, FREM3, FTCDNL1, G6PD, GABPB2, GANAB, GANC, GATM,
GCC1, GCNT2, GFOD1, GFRA1, GIPC2, GJA4, GJB7, GLDN, GLIPR2, GLMP, GMIP, GNAI3, GOLGA8A, GOLGA8H, GOLT1A, GPC2, GPD1L, GPHA2, GPR141, GPRC5B, GPSM3, GRB14, GRN, GUCA1A, GVQW3,
H1-0, H3C1, HAPLN4, HAPSTR1, HECTD1, HELQ, HIRIP3, HLA-DMB, HLA-DOB, HMG20B, HPGD, HSBP1, HSD11B1L, HTR1D, HTR2B, ID4, IDH3G, IFT140, IGSF10, IL12A, IMMT, IMPDH2, INF2, IQCN, IRGQ,
ITIH5, ITPRIPL2, JAM2, KANK3, KATNA1, KAZN, KBTBD3, KCNAB2, KCNH5, KCNH6, KCNJ2, KCP, KDM6B, KIAA0513, KIAA0753, KIRREL3, KLF13, KPNA7, KRABD5, KRT7, L3MBTL4, LAMA3, LEPROT, LETMD1, LIPT2,
LLGL1, LNPK, LOXL1, LOXL3, LPCAT2, LPP, LRFN5, LRRC75B, LRRCC1, LRRTM4, LSG1, LSM5, LURAP1, MAFB, MAP1LC3A, MAP2K5, MAP6D1, MAPRE1, MARCHF11, MARVELD1, MAST3, MC5R, MCL1, MED27, METTL27,
METTL2A, MFSD2B, MIMS2, MINDY4, MINK1, MLST8, MON1B, MRE11, MRPL52, MRPS34, MRPS5, MT1F, MTA3, MTHFD2, MTM1, MTSS1, MVD, MVP, MYBPC2, MYO15A, MYO18A, MYO5B, MYOM1, MYOT, MYSM1,
NACAD, NANS, NAP1L5, NAPA, NBN, NBPF1, NCEH1, NDUFA10, NDUFS2, NECAB3, NECAP1, NEIL1, NEMP2, NFATC4, NGF, NGFR, NIBAN3, NICN1, NLRP12, NOP53, NOX4, NPHS1, NPIPB2, NPIPB4, NPM3,
NPTX2, NPY, NR2C2AP, NRP1, NTF3, NUDCD1, NUDCD3, NUDT8, NXT2, OAS3, OPCML, OXCT2, P2RX5, P4HA2, PAQR3, PAQR4, PAQR7, PARD6G, PCDHA4, PCDHGA6, PDGFRB, PDK2, PDP1, PEX1, PEX11A,
PEX11B, PEX12, PHF6, PHTF1, PIGB, PIH1D1, PIK3AP1, PIK3IP1, PKD1L3, PLA2G6, PLEKHA2, PLEKHF2, PLLP, PLPP3, PNMT, POLG, POLRMT, POM121C, POP5, POU3F1, PPIL4, PPM1G, PPM1N, PPP1R17, PPP1R27,
PPP1R8, PPP3R1, PPP5C, PRR15, PRR3, PRRC2B, PSD, PSKH2, PSMB8, PTCD1, PTGR3, PTMS, PTPDC1, PUF60, RAB32, RAB3B, RAB42, RABEPK, RABIF, RAD21, RAD23A, RADIL, RAPGEF4, RAPGEF5, RARS2,
RASGRF1, RASSF9, RBAK, RBP2, RCOR1, RECK, RELCH, RFNG, RFWD3, RFXAP, RGS14, RGS7BP, RHBDD2, RHOB, RHOBTB1, RHOV, RHOXF1, RIMS3, RMDN1, RNF103, RNF20, RNF6, ROR2, RORB, RPH3A,
RPL13A, RPL30, RPL35A, RPL4, RPS15A, RPS25, RPS3A, RPS6, RRP9, RSPH3, RTL4, RTN3, RUMY3, RUSC1, RXFP1, RYR3, SAMSN1, SARM1, SAXO1, SBF2, SBNO2, SCARA3, SDCBP2, SDE2, SDF4,
SDHAF4, SEC14L5, SELENOT, SEMA3G, SESN1, SEZ6L, SGCB, SGMS2, SGO1, SH3BGR, SHANK1, SHANK3, SHE, SHISA4, SHISA5, SHLD3, SIDT2, SIMC1, SIN3A, SIPA1, SIPA1L3, SIT1, SLC10A7, SLC13A4, SLC15A1,
SLC16A12, SLC17A9, SLC18A2, SLC25A37, SLC27A1, SLC2A14, SLC2A7, SLC30A5, SLC39A1, SLC3A1, SLC46A2, SLC4A4, SLC5A5, SLC8A2, SLC9A5, SLCO6A1, SLIT1, SLX1A, SMAD7, SMAD9, SMG9, SMIM26, SMIM36, SMYD5, SNRPA1,
SNTA1, SNTG1, SNX11, SORCS3, SOWAHD, SP110, SP140L, SPATA1, SPDYE12, SPIB, SPIN2B, SPMIP4, SPOCK2, SPRYD3, SRD5A3, ST6GALNAC6, ST8SIA5, STARD8, STT3A, SULT1A1, SUMO4, SUPT16H, SUSD4, SUSD5, SYCE1L,
SYT10, SYT4, TAF10, TAF7, TAFA1, TAGLN2, TANK, TAS2R4, TASP1, TBX19, TDRD7, TDRD9, TDRKH, TEP1, TEX22, THBS2, THRA, TICAM2, TMC7, TMED10, TMEM114, TMEM116, TMEM125, TMEM191C, TMEM203,
TMEM218, TMEM222, TMEM238, TMEM253, TMEM256, TMEM265, TMEM278, TMEM63C, TMEM74B, TMEM88, TMEM92, TMPRSS5, TNFRSF10B, TNFRSF1B, TNFRSF21, TNFSF12, TNRC18, TONSL, TP53INP1, TPD52L2, TPM4, TRAF4, TRAPPC11, TRIM23, TRIM35,
TRIR, TRMT10A, TRMT1L, TRO, TRPC4, TRPM6, TRPT1, TSLIG3C, TSPEAR, TTC14, TTC23, TTC32, TTLL1, TUBA1A, TUBB2B, TXNL1, TXNL4B, UBE2W, UBFD1, UBXN6, UFC1, UGGT2, UQCC5, UQCRB, USHBP1,
VDAC3, VSTM2L, WDR47, WDR75, WFDC1, WNT9B, XK, XPO7, ZBED8L, ZBTB6, ZC3H6, ZDHHC11, ZFP28, ZKSCAN4, ZKSCAN7, ZNF141, ZNF16, ZNF18, ZNF230, ZNF233, ZNF248, ZNF250, ZNF260, ZNF329, ZNF343,
ZNF350, ZNF367, ZNF419, ZNF45, ZNF564, ZNF594, ZNF599, ZNF70, ZNF737, ZNF738, ZNF750, ZNF8, ZNF805, ZNF891, ZNRF2, ZSCAN1, ZSCAN32
